Jagn1 Loss Lps-Stimulated Plasmablasts GSE141629 1
Mus musculus, Enrichr library RNAseq Automatic GEO Signatures Mouse

Study: GSE141629
Set type: genes differentially expressed between conditions of a GEO RNA-seq study

Up-regulated or higher (250):
1600012H06Rik, Aars1, Abhd5, Acod1, Aldh1l2, Amn1, Amz1, Angptl6, Ankhd1, Ankrd11, Arfgef3, Arhgap32, Arl14ep, Art3, Asns, Asph, Atf4, Atf5, Auh, Baiap3, Bank1, Bcat1, Bcl2, Bcl2a1b, Bcl2a1d,
Brd3, C9orf72, Cacna1s, Cars1, Cbx4, Ccdc24, Ccdc47, Ccl5, Ccrl2, Cd40, Cd74, Cdk6, Cdkn1a, Cebpg, Cebpz, Cep162, Cfap74, Chac1, Chd2, Chd5, Chordc1, Cldn12, Cln8, Cox6a2, Cox7a2l,
Coxfa4l3, Csprs, Cth, Ctsd, Cxcl10, Cyb5r1, Ddit3, Dennd2d, Derl1, Dhrs7, Dnaja1, Dnpep, Dusp11, Dusp16, Eef1b2, Eef2k, Ehd1, Eid1, Eid3, Eif3c, Eif3f, Eif4ebp1, Elmod2, Eprs1, Ero1a,
Evi2a, Faf1, Fkbp11, Fndc3b, Fut1, Gab2, Gadd45a, Gars1, Gclm, Ghitm, Gid4, Glipr1, GM10040, Gm10277, Gm11231, Gm9687, GM9864, Golga4, Golgb1, Golm2, Gorasp1, Gpt2, Gstz1, Gtpbp2, Gtpbp4,
Hapln4, Hax1, Hsp90aa1, Hsp90ab1, Hspa1a, Hspa8, Hspa9, Hspd1, Hspe1, Hsph1, Ibtk, Idh3b, Ifrd1, Il17re, Il1rn, Il5ra, Ing4, Irf2bp2, Jmjd7, Kcnab2, Kdm5b, Kif16b, Klf9, Krcc1, Krr1,
Lactb, Lemd2, Lmo4, Lrrc17, Lrrc28, Maco1, Mafg, Mars1, Mdfic, Med8, Mettl1, Mga, Mia2, Mtap, Mthfd2, N4bp2l1, Nars1, Nbr1, Ncf1, Nfe2l1, Nfil3, Nfkbia, Niban1, Nme6, Nop53,
Nr6a1, Nsa2, Nuak1, Nub1, Nucb2, Nupr1, Or51ab3, Os9, Pabpc4, Paip2b, Pced1a, Pck2, Pdrg1, Pex11g, Phf10, Phf3, Phgdh, Pink1, Plagl2, Plxna1, Pot1a, Pou2f2, Ppig, Prex2, Psat1,
Psmc6, Psmd14, Qsox1, Rab39b, Ralbp1, Rbbp8, Rdh16, Rest, Rpl12, Rpl17, Rpl18a, Rpl21, Rpl35rt, Rpl4, Rps24, Rps8, Rsad2, Sacs, Saraf, Sars1, Scamp4, Sel1l, Sla, Serp1, Sgip1,
Shfl, Slc3a2, Slc7a11, Slc7a1, Slc7a3, Slc7a5, Sltm, Slu7, Smim14, Smim19, Sod1, Sos1, Sqstm1, Srp19, Stc2, Sugt1, Tbc1d31, Tcea1, Tcea1-ps1, Tcf25, Tent4b, Tet2, Tmcc3, Tmem123, Tpd52l2, Tpp2,
Trib3, Trim35, Trim7, Ttc16, Ttc28, Ttc39c, Ubb, Ubr2, Ubxn4, Ulk2, Upf3b, Uqcrq, Use1, Vdac3, Vegfa, Vldlr, Wdr45, Xpot, Xrcc1, Zbtb18, Zbtb20, Zbtb47, Zfp516, Zfp950

Down-regulated or lower (250):
2610005L07Rik, Abca3, Ablim1, Ccr9, Actb, Ada, Adam15, Adam19, Agfg2, Ahr, Akap12, Aldoc, Amigo2, Apobec3, Apoe, Atp1b1, Aurka, Avpr2, B3gnt2, BC004004, Bcl2l11, Bpgm, Brwd3, Btd, Btla,
Ca5b, Calm1, Calm2, Casp3, Ccnb2, Cd24a, Cd320, Cd44, Cd47, Cd79a, Cd93, Cdc25b, Cdc42se2, Cenpf, Cenps, Chst15, Clybl, Cmtr1, Cpeb3, Cped1, Cpm, Cyp51, Dbi, Ddx39a, Ddx54,
Dhcr24, Dnah14, Dnm3, Dtx3l, E2f1, Egfl7, Egr1, Ehd4, Elovl6, Eml4, Endou, Ergic1, Ets1, Fam169b, Fasn, Fdft1, Fgl2, Fli1, Frmd8, G530012D18Rik, Galk1, Gapdh, Gcat, Gdap2, Gem,
Gimap5, Glcci1, Glg1, Gm12101, Gm12276, Gm17334, Gm21244, Gm26992, Gm45062, Gm8369, Gpr183, H1f1, H1f2, H1f4, H1f5, H2-Ob, H2ac18, H2ac23, H2ac25, H2bc12, H2bc4, H2bc8, H3c15, H4c18, H4c4,
H4c9, Hdgfl2, Hepacam2, Hivep2, Hjurp, Hmgb1, Hmgb2, Hmgcr, Hmgcs1, Hsd17b12, Hsd17b7, Ifi209, Ifi27l2a, Igf1r, Ighv1-53, Ighv3-6, Igkv1-117, Il2ra, Impa2, Incenp, Insig1, Irf7, Irf8, Itm2b, Ivd,
Jaml, Jchain, Jpt1, Kcnn4, Kctd12, Kif11, Kif14, Kif4, Kif5c, Lax1, Ldlr, Ldlrap1, Lig1, Lig4, Lsm6, Ly6e, Macf1, Maml3, Man1a2, Man2a1, Map3k5, Mcm2, Mcm3, Mcm5, Mcm7,
Metrn, Mgat4a, Mllt3, Ms4a6b, Msh3, Msmo1, Mtf2, Myb, Narf, Nasp, Ncapg2, Net1, Npc2, Nsdhl, Nt5c3, Nudt1, Nuf2, Opn1sw, Oxct1, Pank3, Pclaf, Pet117, Phlpp2, Pik3ap1, Pik3ip1,
Pml, Pola1, Ppp1r16b, Ppt1, Prg2, Prim1, Ptgr1, Ptpn6, Rabgef1, Rapgef5, Rbl1, Rdh11, Retreg1, Rfc2, Rgs10, Rgs2, Rigi, Rnf122, Rpa1, Rrm1, Rrm2, Rtn3, Sapcd2, Scd1, Scd2,
Sdc4, Sdf2l1, Sec24a, Selplg, Serpinb1a, Sh2d2a, Sh3bp5, Shisa5, Shmt1, Ska1, Slamf6, Slamf7, Slc4a7, Smc1a, Smyd3, Snn, Acat2, Sp110, Spn, St3gal6, Stard4, Sting1, Stmn1, Stox1, Suv39h2,
Syk, Tcirg1, Thap6, Thra, Tkt, Tle4, Tmem72, Tnfaip8, Top2a, Tpx2, Trib1, Ttk, Ttll5, Ttpal, Tuba1c, Txndc16, Txndc5, Uhrf1, Unc13a, Usp31, Utp14b, Vsir, Wdr20, Xbp1, Yeats4
